Organism: Homo sapiens
Source: Harmonizome dataset LINCS L1000 CMAP Signatures of Differentially Expressed Genes for Small Molecules
Set type: small molecule perturbation
Association: gene-small molecule associations by differential expression of gene following small molecule perturbation
Measurement: gene expression by L1000 assay

Increased expression (25):
TPPP3 PELI1 MAPKAPK5 IGFBP5 XIST KCNMA1 TRIM2 1060P11.3 S100A8 WNT5A ABCC1 SRSF7 ZNF331 ANXA1 EIF4A1 SLC38A2 GREM1 ACTN1 SULF1 FRY COLEC12 RSRP1 HSPA6 FN1 HNRNPDL

Decreased expression (29):
- ACSL3 (acyl-CoA synthetase long chain family member 3)
- AGR2 (anterior gradient 2, protein disulphide isomerase family member)
- AKAP8L (A-kinase anchoring protein 8 like)
- BST2 (bone marrow stromal cell antigen 2)
- CCL5 (C-C motif chemokine ligand 5)
- CRK (CRK proto-oncogene, adaptor protein)
- CYB5A (cytochrome b5 type A)
- CYP51A1 (cytochrome P450 family 51 subfamily A member 1)
- DDX3Y (DEAD-box helicase 3 Y-linked)
- DHCR24 (24-dehydrocholesterol reductase)
- DHCR7 (7-dehydrocholesterol reductase)
- EIF1AY (eukaryotic translation initiation factor 1A Y-linked)
- ETS1 (ETS proto-oncogene 1, transcription factor)
- FDFT1 (farnesyl-diphosphate farnesyltransferase 1)
- GULP1 (GULP PTB domain containing engulfment adaptor 1)
- HMGCS1 (3-hydroxy-3-methylglutaryl-CoA synthase 1)
- IDI1 (isopentenyl-diphosphate delta isomerase 1)
- INSIG1 (insulin induced gene 1)
- LDLR (low density lipoprotein receptor)
- LPIN1 (lipin 1)
- LSS (lanosterol synthase)
- MSMO1 (methylsterol monooxygenase 1)
- NSDHL (NAD(P) dependent 3-beta-hydroxysteroid dehydrogenase NSDHL)
- SC5D (sterol-C5-desaturase)
- SCD (stearoyl-CoA desaturase)
- SQLE (squalene epoxidase)
- SRPX (sushi repeat containing protein X-linked)
- TFPI (tissue factor pathway inhibitor)
- TXNIP (thioredoxin interacting protein)

Gene set: BRD-K43068349_AMG 9810_VCAP_6.0_h_10.0_um
